# GPR39 knockdown 96h HCC515

Organism: Homo sapiens
Source: Enrichr library L1000 Kinase and GPCR Perturbations
Set type: genes differentially expressed after knockdown, knockout, mutation or overexpression of the named gene
Resource: https://clue.io/

Up-regulated or higher (300):
RBM19, ADGRL1, RPL39, GMNN, CIRSR, FLJ11710, ORC6, PGPEP1, REG1B, CLCN5, PROSER1, FGF17, CACNA2D3, KCNJ9, ABHD5, MTA2, JAK3, LAS1L, PRKACG, SBNO1, CYTH4, PDK3, SYDE1, ST7, APOL2,
OR7A17, RPL32, LYRM9, RNASEH1, NFKBIB, ARR3, CACNA1G, DCAF17, SRSF5, SHFL, RHCG, XPO6, RPS16, ABCB9, NCBP2, RO60, GAPDH, ZYX, ABCC5, JAKMIP2, CFAP74, LUZP4, LHX6, SLC39A9, PRRC2C,
IL12RB1, HTR1A, SLC5A5, ZBTB20, NOTCH2NLA, NAA38, DENND2A, SMPD1, BTK, OTUD4, POMP, RAD54L2, SAMD4A, TPRA1, OR10C1, OGA, MYC, YLPM1, DES, LIME1, SLC6A7, SBNO2, RPL23AP32, PRKCQ, KIR3DL1,
KSR1, SPTLC2, INF2, MAD1L1, NLRP1, SPDL1, BRAP, RPS12, MAGEL2, TFB1M, UPF3A, SLC16A10, CBX4, CHRD, ACTB, USP25, COQ8A, DR1, CDKN2A-AS1, IMPACT, DAP3, DRD2, PRSS53, TSPYL1, ATP5IF1,
TSN, COL4A4, DVL3, BTRC, CYLD, ADAM28, MXD3, LPAR4, KISS1, EXOSC9, GHRHR, CACNA1H, PAPPA2, FADS1, RRP9, IGF2BP2, POLDIP3, RPL6, NMRK2, VKORC1, EIF4E2, FAM106A, CELF1, RASSF1, CFL1,
CACNA1B, CBLN1, CHAF1B, LSS, CAVIN3, OSBPL10, LINC00339, MGC2752, DDX5, HGFAC, PDCD5, RPL13P5, MKRN2, SSX3, ZNF205-AS1, C12orf43, CASP2, LUZP1, IKBKE, PDK4, ZNF267, OR7E156P, KRTAP5-8, GPR31, IKZF4,
MRPL18, CPOX, SMIM7, CAPN5, GPR37L1, PIP5K1A, CXCL6, SARDH, MAX, RBM28, KRT33A, GPR50, HNRNPR, STARD13, EHHADH, MED24, PAQR4, RPS20, CRTC1, PPIL2, ABCB8, PPID, CRKL, SAFB, NSA2,
OR2H1, ALDH1L1, BABAM2, TUBGCP5, GRIK5, KLF15, DNASE2B, ZSCAN12, DMPK, FASLG, RBM39, VPS13B, OXR1, FAM30A, SFRP5, RPSA, SLC25A1, PLSCR2, SLC1A4, PRDM8, RPS27, ADARB1, KRTAP4-7, HYMAI, PFKFB4,
CYP2R1, MFSD11, DHPS, GALR3, AVPR1B, ZFHX2, UQCRC2, POTEKP, PLA2G3, MACF1, RPL23A, MED6, METTL2B, DGKQ, PRDM11, HSPA14, CD44, MAGI1, RPL21, GRINA, USP6, CDCA4, COMMD8, PIN1P1, TMEM209,
CYRIB, SH2D3C, ASGR2, SRGAP2, PHF20L1, LGALS13, NIPA2, ATOX1, CRLF2, PTK2B, SSBP1, NAPG, ALOX15, GMEB1, HOXA10, PSMD9, REN, AGPAT4, RPL34, NAB1, PAK2, HSD17B10, MBP, SLC24A1, ZNF460,
SYT17, PLEKHA6, KIAA0753, LOC441204, EPCIP, TSEN2, AKAP7, DIS3, ACTL7A, RPL11, ITCH, AMACR, KLF12, LILRB5, SMPD2, MZF1, SPAG11A, KCND1, RPS23, EFNB1, DDX54, CHD3, ADRB3, DHX38, CCDC85B,
INCENP, GRK6, STAP2, ENSA, POLR2C, RPL19, CBL, C2CD2L, OR7C2, LINC01711, SLC25A3, EVL, MPHOSPH9, JAM2, HESX1, GPR107, PTGS2, KRT32, NUDT18, KATNIP, PUS3, EPHX2, USP32, ESRRG, TNFRSF9

Down-regulated or lower (300):
ACRV1, ADAM18, ADAM3A, ADAM5, ADAMTS20, ADGB, ADGRV1, ADRA1A, AFF2, AGBL3, AGER, AHDC1, AKAP5, AKAP6, AMELY, AMOT, ANKRD34C, ANXA2, ARHGAP35, ARHGEF5, ARMH3, ASB6, ASF1A, ASF1B, ASS1,
ATG7, ATP11A, ATRN, ATXN3L, BAG6, BAZ1A, BCL2L1, BPESC1, BPNT1, BRCA2, BTBD7, BTNL3, BUB1, C5AR2, CALB2, CALCR, CCAR2, CCDC177, CCNB1, CDSN, CDY1, CEACAM21, CELSR1, CERNA1, CFAP68,
CGA, CMKLR2, CNTN5, CNTNAP3B, COL8A1, CSNK2B, CST5, CTAGE11P, CYLC1, CYSLTR1, CYTH3, DDX28, DHFR, DHX34, DIAPH2-AS1, DOK2, DOP1A, DUSP21, DUSP26, DYNC1LI1, ELOA2, ENDOU, ENTREP2, EPHA1, EPHA5,
EXOSC1, EYA3, FAAH, FAM135A, FBXL4, FBXO4, FKBPL, FLJ11292, FNTB, FOXM1, FOXP3, GAGE1, GALNT8, GAS8-AS1, GCM2, GJA9, GLRA3, GLS2, GLYR1, GNAT2, GNL3LP1, GP5, GPR161, GPR27, GPR75,
GSTCD, GTPBP10, GUCY1B2, GUCY2F, H2AC16, H2AC6, H2AP, H2BC3, H4C6, HCN4, HMOX2, HNRNPA3P1, HOXB3, HOXC8, HRH4, ICMT, ID2B, IDH1, IFNA10, IFNA16, IFNA4, IFNA5, IL2RB, IL36G, IQCH,
ITIH3, KAZN, KCNB2, KCNH6, KIF25, KLHL22, KNL1, KRT35, KRTAP9-9, LAMB4, LCOR, LDHAL6B, LEF1, LILRP2, LINC00474, LMTK2, LOC100130354, LOC100505960, LOC400084, LOC51145, LOC57399, LOC646934, LPCAT1, LRPPRC, LRRC14,
MAGEB3, MAP2K4, MAPK14, MCM5, MCM6, MCPH1, MCUB, MEA1, MGC4859, MIA2, MILR1, MROH9, MTMR7, MTNR1A, MYL3, MYO7B, NCAPH2, NCF2, NDUFAF4, NDUFB2, NGDN, NPVF, NR1D2, NTAN1, NUP153,
NUP155, NUP93, OR2B6, OR3A1, OR7E87P, PCDH11X, PCDHA2, PCDHB17P, PCDHGA11, PCDHGB6, PDE6H, PDHA2, PFDN1, PGP, PKD1L1-AS1, PLA2G2F, PLA2G4A, PLA2R1, PLAA, PLBD1, PLCB2, PLEKHM1, PMCHL1, PNLIPRP1, POU2F3,
POU3F4, POU4F3, PPEF2, PPP1R3A, PPY2P, PRDM9, PREX2, PRKAA2, PRKAR1B, PRKCI, PRKD2, PRPH2, PSD4, PTH, PTPRC, PTPRO, PURG, QTMAN, RABGAP1, RAD21L1, RAP2B, RCVRN, RDH8, RERE, RETN,
RFPL1, RGS4, RING1, RND3, S100P, SCAND2P, SCN9A, SCNN1D, SEMA4A, SLC18A1, SLC19A4P, SMARCC1, SMG7, SMG7-AS1, SMPD3, SMYD5, SNAPC3, SNCB, SNED1, SNRNP25, SOX3, SPATA31F2P, SPICE1, SPIN2A, ST8SIA3,
SUV39H2, SYCE1L, TACR2, TAF2, TARDBP, TAS2R16, TAS2R7, TBCD, TBX6, TCEA2, TCF7L2, TCL6, TESK1, TEX12, TFPT, THPO, TIA1, TIGD6, TMC7, TMLHE, TMX4, TNFSF18, TNK2, TP53BP1, TRIM10,
TRMT1, TRPC7, TSBP1, TSSK1B, TTC13, TUT7, UBASH3A, ULBP1, USP21, UST, VENTXP1, VHL, WDR7, WNT6, WNT8B, XPO4, ZEB1, ZNF234, ZNF322P1, ZNF355P, ZNF613, ZNF674, ZNF695, ZNF80, ZNF81
